Organism: Homo sapiens
Source: Enrichr library L1000 Kinase and GPCR Perturbations
Set type: genes differentially expressed after knockdown, knockout, mutation or overexpression of the named gene
Resource: https://clue.io/

Up-regulated or higher (300):
GDAP1, HCN4, FOXD2, PWP2, HRH2, APOLD1, HDGFL3, TRPV5, SRF, EFR3B, HIKESHI, GAST, H4C7, ZIC4, MSI1, EEF1AKMT2, TMEM143, FAM204A, PKLR, DPF1, INSL6, BIN2, BMP8B, H2BC13, PDE4A,
PLA2G5, SMUG1, CCDC134, CHRM4, MYCN, SCAMP5, THSD7A, TAS2R13, SNRK, NOP16, ZNF79, PDX1, PRPH2, EPO, SYN3, GPR18, TASL, SH2B3, APBB1IP, NGB, SCYL2, NEUROG1, MAPK10, CT55, NFRKB,
ULK4, CYP2A7P1, KATNBL1, NEURL1, TLX3, CYP4F11, USP36, H3-4, RFC4, NDUFB7, REG1CP, LOC390940, UTP14A, GSC2, CD14, ZNF280B, XPNPEP3, DNALI1, RACK1, GRIN2D, RNF185, TBX4, MAZ, KRT19P2, PCDHB1,
GALT, IQCB1, SLC66A3, TRHR, HUNK, LINC01558, PVT1, CNR2, BRF1, MRPS12, URB1, SAP30BP, SMA4, TULP3, CEP290, TTC22, LINS1, ZSCAN2, OR2H1, TRH, APOE, ETV6, CETN1, GDF15, PTPRR,
H4C2, ATP2B3, DLK2, BAZ2A, MYOZ3, PPP2R2D, PADI4, IDS, FANCE, CPEB1, RBFA, IL10, TUBGCP4, ONECUT1, FBXO4, KCNIP1, KIF25-AS1, ETV1, GSTA3, RUNX1, MCAT, UBA5, IFNGR2, SHMT2, ATP6V1G2,
TLR5, IGKC, ATPAF2, KAT2A, CRHR1, HFE, NOL3, MYO15A, PDLIM3, GEMIN6, ANKRA2, CACNA1G, RAB11FIP1, APC, CCIN, ATP1B2, PLEKHA2, PRICKLE3, FOXE1, DRICH1, PFKFB2, GINS4, TSHZ2, NHEJ1, CDHR5,
LLPH, CATSPERG, ABCF2, MED31, FFAR3, LOC100507424, MTMR3, DDX49, MT3, SMG6, KCTD20, MFSD6, PAX3, UBXN7, MS4A5, FLJ13224, H2BC17, TAOK2, CPLANE2, RLBP1, MIP, GRIK1, RBBP9, PACS1, NOC4L,
DGKI, RAB3GAP2, UCKL1, OR5I1, PTPRJ, SPTBN5, SLC9A6, S100A5, TUBA8, LOC100131825, EMSY, DNAI1, ESPL1, TACR2, NAB1, NAA11, OR2S2, ULBP1, EIF3M, NEUROG3, GPR45, GATC, TRIM26, BTN2A3P, KLF17P1,
PHC1, INS, POSTN, ABCA6, LILRP2, TRBV10-2, CRACDL, ZNF586, NR2F6, SNCG, SSH3, WARS2, DOC2A, IRX4, GPR50, MOXD1, MYH7, ETAA1, CCAR2, GOLGA6A, RMC1, SNX29, DHX38, ZFR2, SPATA1,
AIFM1, SPINT3, TIAM2, LOC100130331, NDUFAF5, RBM19, IRF2BP1, CPNE6, SCARB2, GNL3LP1, SNU13, PYGO1, FBXW11, XRCC4, NEUROG2, NTAQ1, PAX1, IFIH1, CARTPT, PNMT, CATSPERZ, AFG2B, FKRP, CLEC4E, SLC22A11,
ARHGEF15, NLRP2, HMGN2, XAB2, S1PR5, BRD7, MLF2, MASP1, NCAN, OR2J3, OR10H1, HR44, GCK, KLHL12, FOXJ2, DLEU2, ARHGAP44, TPH1, SLC4A5, SMAD4, P2RX2, C3orf18, XYLB, PRKAB2, GDPD5,
OTUD7B, BCL2L11, UTP25, SIPA1L1, TMPRSS15, KRTAP5-9, MRPS18C, FTH1, ZCCHC4, RAD52, SAP130, TREH, NMRK1, GSTM4, RIMS2, ZSWIM1, MT4, PCDHB8, NPTX1, ITGAX, PLXNA1, PSME3IP1, ZSCAN32, FLJ20712, NXPH4

Down-regulated or lower (300):
ERC2-IT1, GOLGA2P5, TST, OR7E36P, RAB22A, PLEKHO2, LSM3, MCPH1, BTN1A1, TATDN2, PRKRIP1, SNRPA1, TMPRSS4, PRMT2, SLC39A1, NDEL1, TRAPPC8, PFN1, SLC25A6, GP6, IL36RN, LOC57399, CCL21, RYBP, KPNA6,
TPD52L2, NME1, TGS1, TMED9, ZGPAT, STAMBPL1, CELSR3, ZNF24, DUSP6, DOCK5, AKAP4, GALNT14, MED13, LRRFIP1, ALDOAP2, TUFM, INAVA, CSTF1, HOXD9, RBP3, DHX15, UBE2O, STK38, FANCC, TBC1D2B,
PPBP, MYO6, RNF14, CMC2, TPD52L1, ATP6V1D, KCNJ12, ACAD10, LSM7, ENTPD4, KRT32, LRRC75B, GMEB1, ZNF286A, COPS6, MYT1L, DDX50, USH1C, APOL2, KCND3, WASHC4, NUDT7, IVL, RPS3, TGFBI,
ANKEF1, DDRGK1, FCN1, PPT2, ACTN4, PPP1R12A, KYAT3, BZW1, PSG9, NMRK2, GLMN, CCT5, AKAP8, EPS8L2, ZNF207, SRSF11, EPHA1, GCM1, DUOX2, FUT8, ABHD11, MPL, SNRPB2, CLUL1, DNASE1L1,
SLC25A10, PHLPP2, SERPINB10, TKT, MINPP1, KRT36, STT3A, RBM4, DGKE, SLC7A5, GPR171, SIGMAR1, FAM120A, GLP2R, LOC100506571, RPS24, SKIC2, PTBP1, DBNDD1, CIC, GTF2A2, BBS4, PGS1, PSMA2, HGFAC,
ZBP1, SCAP, SF3B1, TMA7, LPA, SF3B2, PSMD6, MEAK7, UNC93A, USPL1, RBM25, WDR59, MRPS14, ITGA10, ZNF3, EXOC6B, ARMC8, CALD1, TPI1, HTR7P1, NOCT, TBK1, KPNA3, HNRNPH3, ITSN2,
NCBP2, SSR3, TRPC1, HSP90B1, MGAT1, STUB1, TUBB3, LINC03124, SPINK5, ABCC4, IFT140, FABP2, RCAN3, SERPINB6, CCND3, CYP2A6, AGER, SLC30A9, MYCBP, ZZEF1, ADAM17, RPL17, THEM6, DNM1L, H4C13,
ERLIN1, NUTF2, PNPLA2, PIWIL1, FRS3, PGP, PUM2, DDAH1, SPON2, CRNKL1, KDELR2, ANKS1A, GCAT, MLEC, RPL7, CD58, ABCD3, PLSCR3, SLC26A3, CYB561D2, TUBB, SUN2, IL36G, GPATCH8, EIF2S3,
WDR44, SEC62, RAB4B, CHAF1B, GFOD3P, DARS2, SNRPC, SCAF11, RAPGEF2, UQCRH, TCN2, NIN, GNAS, CCND1, CSF3R, SRRM1, ABHD5, CD207, CCDC28B, POU2F1, SGPL1, ALLC, TOMM70, N4BP2L1, NXN,
BTN2A1, TCHH, KHDRBS1, METTL22, GYPB, HSD17B11, JTB, KDELR3, SLURP1, DOK4, CEBPZ, NFIX, ABCC3, CTNNA1, BCOR, YY1, NOVA1, GRINA, MTCH2, IFNA6, EPHA2, SLC6A20, MLH3, ZBTB7C, SELP,
CNN2, PRKAR2A, FAAP100, FZD9, TNK1, OR1A1, ATR, ELP4, GRN, ILKAP, FOXB1, RHCG, SLC11A2, PPP3CB, BLVRA, CBFB, FAM186A, EFHD2, PITPNM1, NACA4P, USP34, PPP3CA, MRPL57, SMAD2, TRIM48,
AP1B1, PAK2, PSMA7, SMAD9, KRT18, CYP2B6, AKR1A1, SMARCD1, IK, FADS1, DSP, GYPA, CTNNA3, AASS, CYP2A7, SENP3, ERN2, DDX5, CCR10, ACOT9, CRYBG2, HIBCH, DENND4B, FASTK, THOC2

Gene set: CSNK1G3 knockdown 96h HEPG2
